Organism: Homo sapiens
Source: Enrichr library LINCS L1000 Chem Pert
Set type: genes differentially expressed after treatment with a drug or compound
Resource: https://clue.io/

Up-regulated or higher (74):
ANKRD36BP2, HIC2, HTR3A, CXCR3, NPC1, ABL1, CCL19, CLN3, COMMD8, STX1A, NPHS1, CLCN4, DHX9, PLEKHH3, ANKRA2, PPIB, AVP, GUF1, CD81, PPIC, LLPH, C2orf68, AKT3, CAPN9, ANKRD12,
AMDHD2, PTPN13, DNTTIP2, ATN1, KLK13, HAB1, C2orf72, FXYD5, JMJD7, PCNX4, AMZ2, CYP1A1, CACTIN, BCAT1, AKR1C1, PHGDH, PGGHG, ASPH, MOG, P2RY13, AASS, CYP3A43, PPID, CASKIN2, AAK1,
CTSE, COCH, CA12, FOXG1, NOTCH1, COG7, CLCN7, EP300, DENR, ZNF10, ATXN2L, NALF2, NAXD, PRKAR1A, NR2C2, ATF4, DLK2, AJAP1, CFAP45, CASQ2, AKAP9, BRWD1, CDC45, ADH5

Down-regulated or lower (18):
ALDH4A1, KCNQ4, APP, NUSAP1, ITIH4, ELAVL1, EML3, KIF18B, BFSP1, COX7C, PPP1R14B, CPA2, BLK, ITM2B, PLSCR2, SLC29A1, EBP, CLEC16A

Gene list: CPC006 RMUGS 6H-pkcbeta inhibitor-10.0
